BRD-K43068349_-666_MCF7_24.0_h_10.0_um
Homo sapiens, Harmonizome dataset LINCS L1000 CMAP Signatures of Differentially Expressed Genes for Small Molecules

Set type: small molecule perturbation
Association: gene-small molecule associations by differential expression of gene following small molecule perturbation
Measurement: gene expression by L1000 assay

Increased expression (16):
- 1060P11.3
- AKR1C3 (aldo-keto reductase family 1 member C3)
- ATP6V1D (ATPase H+ transporting V1 subunit D)
- CD200 (CD200 molecule)
- CD24 (CD24 molecule)
- CLDN3 (claudin 3)
- CXCL8 (C-X-C motif chemokine ligand 8)
- DDIT4 (DNA damage inducible transcript 4)
- F2RL1 (F2R like trypsin receptor 1)
- FXYD5 (FXYD domain containing ion transport regulator 5)
- H1-0 (H1.0 linker histone)
- NFKBIA (NFKB inhibitor alpha)
- PHGDH (phosphoglycerate dehydrogenase)
- PROM1 (prominin 1)
- SERPINA5 (serpin family A member 5)
- VEGFA (vascular endothelial growth factor A)

Decreased expression (19):
- TNC (tenascin C)
- MAFB (MAF bZIP transcription factor B)
- DLD (dihydrolipoamide dehydrogenase)
- C1QB (complement C1q B chain)
- ADIRF (adipogenesis regulatory factor)
- FAM107A (family with sequence similarity 107 member A)
- POSTN (periostin)
- FLRT2 (fibronectin leucine rich transmembrane protein 2)
- ODC1 (ornithine decarboxylase 1)
- PTGER4 (prostaglandin E receptor 4)
- NFIB (nuclear factor I B)
- ANOS1 (anosmin 1)
- AOX1 (aldehyde oxidase 1)
- EPB41L3 (erythrocyte membrane protein band 4.1 like 3)
- HEY1 (hes related family bHLH transcription factor with YRPW motif 1)
- HSPA8 (heat shock protein family A (Hsp70) member 8)
- PDGFC (platelet derived growth factor C)
- C1QA (complement C1q A chain)
- CDK6 (cyclin dependent kinase 6)
